Organism: Homo sapiens
Source: Harmonizome dataset Tahoe Therapeutics Tahoe 100M Perturbation Atlas
Set type: drug perturbation
Association: gene-drug perturbation associations by differential expression of gene following drug perturbation
Measurement: gene expression by RNA-seq

Increased expression (100):
HSP90B1, SERPINE1, NAMPT, GBE1, HSPA5, GOLGA4, RPS6, NDRG1, IGF2, HSP90AB1, RSF1, HSPD1, FLNB, PDIA3, TRIO, PTMA, UACA, ENO1, HOOK2, KTN1, CSDE1, TAF1D, EIF1, RPL37A, ATP13A3,
RPS19, MTDH, SLC2A3, RPL11, BRD2, SON, GNAS, HSP90AA1, FAM13A, ZCCHC7, BBX, OGA, KPNA1, ADAR, SERPINA1, TOP1, CCNL1, RABGEF1, ROCK1, PCBP2, ATP1B1, LUC7L3, OPTN, HSPA9, WDR45B,
DLG1, RBPJ, PICALM, RPS12, HNRNPA1, CALR, CAV1, NOP58, EIF4B, CANX, RPS25, PGK1, PNISR, MAGI2, TAF15, PHF21A, NUP58, RPL7A, KDM3A, FTL, SET, ITSN2, ASAP1, PTPRG, TM9SF3,
HNRNPR, PPFIBP1, ANXA1, STC1, ROBO1, HIF1A, CSNK2A2, CALM2, RPS16, PJA2, AKAP12, NAP1L1, PABPC1, EEF2, LRP1B, EXT1, KMT2C, MYOF, RPS6KA3, SLC6A6, SEPTIN2, RAB1A, HLA-B, CCNY, RBM25

Decreased expression (100):
LMO7, SEMA3C, PDE4D, ATP2C2, ATOSA, BACE2, ANXA2, SVIL, ITGA2, SLC12A6, CSNK1A1, PRKCA, JMJD1C, SLC7A2, MGAT5, INTS6, USP53, SAMD4A, RORA, TEAD1, MAML2, MAML3, MACC1, DSCAM, IGF1R,
EZR, SLTM, STAU1, ASH1L, TM4SF1, ERN1, ZSWIM6, SGIP1, ZNF609, MAN2A1, PTK2, NR3C1, DOCK5, CYTH1, DGKD, NABP1, FBXO11, S100A10, CAPN2, ARF1, LIMCH1, PATJ, CERS6, RNF19A, MYO6,
ARHGAP5, CYRIB, TUSC3, GULP1, LOC112694756, SND1, FNIP1, FAM13B, KYNU, BZW1, EPS8, PITPNC1, TXNRD1, OSMR, SYNGAP1, INPP4B, MTUS1, TJP1, HERC4, TXNIP, RPL35A, MYO1E, KLF6, TJP2, VMP1,
SETD5, MED13L, ABTB2, FUS, RAD51B, ELL2, PMEPA1, KCNH8, ANKRD17, PDLIM5, SYNE2, KATNBL1, AFF1, OXSR1, DENND5B, EEPD1, TAOK3, QSOX1, TMOD3, NPC1, YWHAZ, CEMIP, ANTXR2, ARB2A, SRPK2

Set: Rosiglitazone_NCI-H2122
Rosiglitazone perturbation in NCI-H2122 cell line (Tahoe Therapeutics)
